Gene list: GSE203308_7_v_5_brf1_mouse
Species: Mus musculus (genes given as human orthologs)
Database: Harmonizome dataset RummaGEO Gene Perturbation Signatures
Description: scrbd4 cell line st2 stromal cells scramble control shbrf1 osteoblast differentiation vs shmad4 cell line st2 stromal cells maf1 knockdown osteoblast differentiation (RummaGEO, )
Study: GSE203308
Link: https://rummageo.com/term-search?q=GSE203308
Set type: gene perturbation
Association: gene-gene perturbation associations by differential expression of genes across RNA-seq samples from NCBI GEO
Measurement: gene expression by RNA-seq

Increased expression (803):
AATF ABCB1 ABHD12B ABI3BP ABLIM1 ACADM ACADVL ACP6 ACSL1 ACTL6A ADAMTS1 ADAMTS12 ADAMTS14 ADAMTS16 ADAMTS5 ADAMTS6 ADAMTSL3 ADAMTSL4 ADAR ADGRG6 ADGRL2 ADM ADPGK ADRB2 AEN
AFP AIFM3 AIMP1 AK1 AK4 AKAP1 AKAP3 ALDH1L2 ALG2 ALK AMOTL2 AMPD3 ANGPTL2 ANGPTL4 ANK2 ANK3 ANKRD1 ANXA2 ANXA3 ANXA5 APEX1 APLN APOC1 AQP5 ARHGAP28
ARHGAP44 ARL15 ARL16 ARL6IP6 ARSJ ASB15 ASL ASNS ASPH ATF3 ATP1B1 ATP8B2 ATP8B4 ATPAF2 ATRNL1 AUH B3GALT1 BBS7 BCAR3 BCAS2 BCAT1 BCHE BCL10 BCL2L11 BCL2L13
BDH2 BDNF BLMH BMP4 BNC2 BNIP3 BPHL BSDC1 BTG2 BZW2 C10orf90 C11orf86 C1orf52 C1QTNF6 C5 C5orf24 C5orf34 C7orf25 CA12 CA8 CAMK2B CAMK4 CAPZA1 CASQ2 CAVIN4
CBX1 CCBE1 CCDC122 CCDC137 CCDC159 CCL2 CCL5 CCN3 CCNG1 CCNQ CCT3 CD300LB CD36 CD6 CDCA7L CDH12 CDH19 CDK18 CDK5RAP3 CDKL1 CDKL3 CDR2 CDSN CEACAM19 CELF4
CEP68 CEP70 CFAP161 CHAC1 CHCHD5 CHD7 CLDN12 CLINT1 CLMB CLNS1A CMC1 CMTM6 CMTR1 CNGB3 CNRIP1 COG6 COL10A1 COL12A1 COL3A1 COL5A2 COLEC10 CPNE1 CREB5 CROCC2 CSF1
CSGALNACT1 CSRP2 CTH CTPS1 CTTN CYBC1 CYP2E1 CYP7B1 CYSLTR2 DAPP1 DBT DCAF4 DCHS2 DCTD DDAH1 DDIT4L DDX20 DDX27 DDX42 DDX56 DEFB124 DENND2B DENND2C DENR DHRS9
DHX35 DHX58 DIO1 DKC1 DLK2 DNAAF10 DNAI2 DNAJC7 DPH5 DPT DRAM1 DRD4 DSCAM DTWD1 DTX1 DUS1L DUSP10 DUSP16 DUSP2 DUSP3 DUSP8 DVL2 DYNC1LI2 DZIP1 E2F3
EAF1 ECH1 ECI2 ECM1 EDC3 EDEM1 EDN1 EEF1A1 EEF1E1 EEF1G EFEMP1 EFNA3 EFNA4 EFNA5 EFNB2 EHBP1 EIF2A EIF2B1 EIF3E EIF4A1 EIF4ENIF1 ELMO1 ELP5 EMC2 EML6
ENPEP ENTPD6 EPHB6 EPN3 ERAL1 ERCC8 ERLIN1 ERO1A ETFDH EVI2A EVL EXOC3L4 EXOSC1 EXOSC2 EYA4 FAH FAM114A2 FAM171A1 FAT4 FBLN7 FBP1 FETUB FEZ1 FGD3 FGF7
FHL1 FILIP1L FITM2 FKBP7 FMOD FOSB FOSL2 FOXK2 FRMD6 FSAF1 FST FSTL1 FTO FTSJ3 FXR1 G3BP1 GADD45G GALK2 GALNT7 GAR1 GART GAS2 GATA2 GATM GEMIN5
GGTA1 GHDC GJA5 GLIPR1 GLIPR2 GLIS3 GMDS GMEB1 GNAZ GNG7 GNL2 GOLIM4 GOSR1 GPATCH4 GPRC5C GREM1 GRWD1 GSS GZMB H3-3B HACL1 HAPLN4 HAX1 HCAR1 HDAC6
HDC HDGF HEATR1 HFE HMCN2 HMG20A HNF1B HNRNPM HOATZ HOMER1 HS6ST2 HSPB7 HTATIP2 HUS1 IARS1 IBA57 ICE1 IFFO2 IFI35 IFRD2 IFT25 IFT46 IFT52 IGBP1 IGF2
IGF2BP1 IGSF10 IGSF5 IL18 IL20RA IL33R IL6 ILF2 IMMP2L IMP3 IMPA1 IMPDH2 INKA2 INPP5J INSIG2 INSL6 IPO11 IRF1 IRF5 IRF9 ISG15 ISG20 ISG20L2 ITGA3 ITIH2
JPT2 KCND1 KDM1B KIAA0319L KIAA0930 KIF21B KIRREL1 KIRREL3 KLF15 KLF8 KMT5A KNOP1 KRT14 KRT18 KYAT3 L3HYPDH LAP3 LARP1 LAS1L LBH LCTL LDB3 LDHA LDHB LGALS3BP
LGALS7 LIG3 LIN28B LINGO1 LIPI LLGL2 LMCD1 LPAR4 LPIN3 LPL LRRC1 LRRC15 LRRC8E LRRK2 LRRN3 LSG1 LSP1 LTBP4 LY75 LYAR MAGED2 MALRD1 MAN2A1 MAP2K1 MAP2K4
MAP3K7CL MAPK6 MAPK8IP1 MASP1 MATN2 MBL2 MBLAC2 MC5R MCFD2 MCTP1 MDFIC2 MECOM MED12L METTL2A MEX3A MFAP3L MGST2 MKRN2 MLEC MMAB MMP16 MORC2 MORF4L2 MPHOSPH6 MPLKIP
MREG MRPL24 MRPL36 MRPL45 MRPL9 MRPS22 MRPS27 MS4A7 MSI2 MTCL3 MTFR1 MTHFD2 MYBBP1A MYC MYOZ1 N4BP1 NAA35 NADK2 NARF NCAM1 NCBP1 NDEL1 NDRG1 NDRG3 NFXL1
NICN1 NLE1 NLRC3 NMD3 NOLC1 NOP16 NOP56 NPM1 NPR3 NPRL3 NPY1R NRAS NRG1 NRN1 NSRP1 NSUN2 NT5C3B NT5E NTRK3 NUP85 NUTF2 NXN NYAP2 OAS3 OGN
OR9A2 ORMDL3 OSBPL5 OVCA2 P2RX5 P2RX7 P4HA2 PAG1 PAPPA2 PARD6B PARD6G PARK7 PARP8 PAXIP1 PCK2 PCTP PDE11A PDE6H PDGFB PDGFC PDIA5 PDIA6 PDK1 PEX11A PGK1
PGM1 PHACTR1 PHF23 PHGDH PIGL PIK3IP1 PIP5K1A PKNOX2 PKP3 PLA2G7 PLAT PLAUR PLCL2 PLIN4 PLK2 PLPP1 PMPCA PMPCB PNO1 PNPO POGLUT1 POSTN POU6F1 PPA2 PPAN
PPAT PPFIA2 PPID PPIE PPM1F PPP1R3C PPP2R1B PPP2R2A PPP3CA PPWD1 PRDM15 PRKAR1A PRKAR2B PRKCA PRPSAP2 PRR5 PRTG PRUNE1 PSAT1 PSMB4 PSMD4 PSME1 PSME3 PSRC1 PTK2B
PTPN13 PTPRD PTPRE PTPRF PTPRK PTX3 PYCR1 RABGGTB RACK1 RAD51D RAF1 RAP2B RAPGEF2 RAPGEFL1 RARS1 RASGRP3 RBFOX2 RBM7 RBM8A RBP4 RBPJ RCN1 RCN2 RETREG1 RFESD
RFFL RFX5 RFX7 RGS19 RHOU RINT1 RIPK2 RND2 RNF114 RNF115 RNF121 RNF145 RNF169 RNF6 RPGRIP1L RPL14 RPL15 RPL19 RPL22 RPL23 RPL23A RPL3 RPL36A RPL4 RPL6
RPL7A RPL7L1 RPS15A RPS27A RPS4X RPS6 RSL24D1 RSPO2 RSRC1 RTL3 RTP4 RUVBL1 S100A1 SARS1 SAT2 SCN3A SCO1 SCRN2 SCUBE2 SDC4 SEC22B SEMA3B SEMA3C SEMA3D SEMA3E
SEMA3F SENP3 SEPTIN6 SERPINE1 SFRP4 SGK1 SGTB SH3BP5L SHMT1 SI SIKE1 SIPA1L2 SKIDA1 SLC12A2 SLC15A3 SLC16A13 SLC1A3 SLC1A4 SLC25A45 SLC26A7 SLC2A2 SLC30A4 SLC30A5 SLC5A3 SLC6A2
SLC7A6 SLPI SMPD3 SMPDL3B SMURF2 SNCG SNED1 SNX7 SOX13 SPAG4 SPARC SPART SPATA6 SPCS2 SPECC1 SPINK13 SPIRE2 SPON2 SRGAP1 SRP68 SRSF1 SSR1 SSR2 STAMBPL1 STARD13
STARD5 STARD7 STC2 STN1 STRBP STRIP1 STYK1 SUGCT SULF2 SUMF2 SUPT20H SYTL1 TADA2A TAF2 TAF6 TANC2 TARS2 TASP1 TBC1D1 TBC1D7 TBX18 TDRD7 TEAD2 TECRL TENT5A
TERT TES TGFBRAP1 TGM5 THBS1 THEM4 THSD7A THUMPD1 TICAM1 TIMCC TLCD4 TLR2 TLR5 TM4SF1 TM6SF2 TMEFF1 TMEM131L TMEM132A TMEM171 TMEM186 TMEM212 TMEM63C TMEM64 TMEM86A TMEM97
TNFAIP1 TNFRSF10B TNFRSF11B TNPO2 TNXB TOB1 TOMM70 TOP1MT TOP3A TOR1B TOR4A TP63 TPI1 TPRG1 TPST1 TRIB1 TRIT1 TRPM6 TSC22D2 TSLIG3A TSR1 TST TTC23L TTC5 TTC7B
TTR TUBA1A TUG1 TUT1 TWNK TXLNA TXNDC12 TXNIP UBAP1 UBD UBE2Z UBE3C UBLCP1 UBOX5 URB2 USP36 UST VEGFD VEPH1 VGLL3 VPS54 WDFY2 WDPCP WDR11 WDR13
WDR41 WDR43 WDR45B WDR6 WDR77 WDR82 WLS XAF1 XBP1 XRCC6 ZDHHC13 ZFAND1 ZFP2 ZGRF1 ZMAT3 ZNF146 ZNF184 ZNF202 ZNF239 ZNF366 ZNF423 ZNF512 ZNF672 ZNF687 ZNF697
ZNF704 ZNF831 ZSWIM6

Decreased expression (676):
ABCA1, ABCA13, ABCB9, ABCG1, ABHD12, ACKR4, ACOT11, ACSL3, ACTG2, ACTN3, ACVRL1, ADAM12, ADAM23, ADAMTS10, ADAMTS9, ADARB1, ADD3, ADGRF1, ADGRG3, ADIPOQ, ADORA2B, AFAP1L2, AFDN, AGBL2, AGFG1,
AGT, AIFM2, AK5, AKAP12, AKAP13, AKAP7, AKTIP, ALCAM, ALDH3A1, ALDH7A1, ALS2, ALS2CL, ANKH, ANKRD29, ANKRD44, ANLN, ANXA4, AP4S1, APOBEC1, APPL2, AQP1, ARHGAP11A, ARHGAP22, ARHGEF3, ARHGEF4,
ARHGEF6, ARL8A, ARMCX4, ARPC2, ARRB1, ASPM, ATP1B3, ATP2B1, ATP2B4, ATP6V0D2, ATP6V1D, ATP8B1, ATXN2, AVPR1A, BCL6B, BHLHE40, BMF, BMPER, BOK, BOLL, BRD1, BRIP1, BST1, C12orf75, C16orf89,
C18orf32, C1orf115, CALCRL, CAMK1G, CAMK2N1, CBLB, CC2D2A, CCDC184, CCN4, CD200, CD274, CD28, CD63, CD9, CDC25C, CDC42EP3, CDCA8, CDH11, CDO1, CENPF, CERK, CERS4, CERS5, CGNL1, CGRRF1,
CHN1, CHRD, CHST11, CHST15, CKAP2, CKB, CLCA2, CLCN7, CLEC11A, CLMN, CMBL, CMKLR1, CMPK2, CNDP2, CNN1, CNNM3, COL15A1, COL19A1, COL20A1, COL5A3, COL6A3, COL8A2, COLEC12, COMMD10, COQ10A,
COQ10B, CPEB1, CPEB2, CPEB3, CPED1, CRACD, CRB3, CREBL2, CRY1, CSDC2, CSF2RB, CSNK1A1, CTIF, CTNNB1, CTSK, CUL9, CXCL12, CXCL14, CYGB, CYP26B1, CYP2F1, CYP39A1, CYS1, CYTH3, DAAM2,
DAPK2, DCAF8, DDR2, DEGS1, DENND5B, DES, DGKD, DIO2, DIXDC1, DLEC1, DLL1, DLX3, DMTF1, DNAJC10, DNAJC14, DNAJC15, DNAJC18, DOCK10, DOCK4, DOCK8, DOCK9, DPP7, DPYSL3, DST, DTL,
DTNA, DTX4, DYRK2, E2F7, EBP, EEPD1, EFCC1, EGLN3, EGR2, ELK4, ENO3, ENPP1, ENPP4, ENPP5, ENTPD5, EPB41L2, EPB41L3, EPB41L4B, EPG5, EPN2, EPS8, ERLN, ERO1B, ERRFI1, ESM1,
ETV1, ETV5, EZR, F13A1, F7, FABP3, FAM117B, FAM168B, FAP, FBLN1, FBLN5, FBXL2, FBXO40, FGD6, FGF10, FGF2, FGFBP1, FGFR1, FGFR2, FHL2, FHOD3, FLI1, FNIP2, FOXM1, FRMD4A,
FRYL, FURIN, FUT8, FYCO1, FZD5, G0S2, GAB2, GADD45A, GAL3ST4, GALNT18, GAS2L3, GCA, GCH1, GCNT1, GDA, GDPD2, GFRA1, GINM1, GLB1L, GNB4, GNG2, GNGT2, GNPDA1, GPNMB, GPR137B,
GPX3, GRB14, GRINA, GRTP1, GSR, H6PD, HAUS4, HEPH, HERC3, HES1, HEXA, HEXB, HIC1, HIVEP2, HJV, HNRNPUL2, HOPX, HOXA10, HOXA11, HPGD, HPSE, HSD11B1, HSD17B4, HSD17B7, HSPA12A,
HSPB1, HVCN1, ID4, IFNGR2, IGF1, IGF1R, IGFALS, IGFBP4, IGFBP5, IL13RA1, IL17RA, IL2RB, IL33, IL36R, INPP4A, IRAG1, IRAK3, ITGA10, ITGA6, ITGA7, ITGB2, ITGB3, ITGBL1, ITM2B, ITPR1,
JADE1, JAG1, JAM2, JPH2, KANK1, KANSL3, KBTBD11, KCNAB1, KCNAB2, KCNH2, KCTD12, KDM3B, KDSR, KIAA0040, KIAA1217, KIF13B, KIF23, KIF4A, KLF7, KLF9, KLHL30, KNG1, LACC1, LAMA2, LAMA3,
LAMA4, LAMP1, LAMTOR1, LBR, LDAH, LDLRAD4, LGR6, LHX9, LIMCH1, LIPG, LMBRD1, LMO7, LPGAT1, LRCH1, LRIG1, LRP1, LRP12, LRP4, LRP8, LRRC75B, LRRFIP1, LSS, MAF, MAGI2, MAMDC2,
MAP1B, MAP1LC3B, MAP3K5, MAPK13, MARCHF3, MARK1, MASTL, MB21D2, MBD1, ME2, MEDAG, MEF2C, MEGF10, MERTK, MFSD6, MGAT3, MGP, MGST1, MICAL3, MIMS2, MINDY4, MKX, MLPH, MMD, MMP11,
MOCOS, MPZL1, MR1, MRAP, MTNR1B, MTSS2, MTUS2, MYLK, MYO1D, MYO1E, MYO6, MYOM1, NABP1, NAV1, NAV3, NDN, NECTIN3, NEK7, NET1, NFATC4, NID1, NID2, NIN, NIPAL1, NKAIN1,
NKD2, NPY4R, NR2F2, NR4A3, NRCAM, NRXN2, NSD3, NSG1, NT5C2, NUBP2, NUSAP1, OGDHL, OLFM1, OLFM2, OSBPL1A, OSTM1, OTULINL, P2RX4, PALD1, PAQR8, PARD3B, PCDH19, PCDH7, PCDHB15, PDE3A,
PDGFA, PDGFRA, PDK4, PDPN, PEA15, PELI3, PER2, PGF, PHEX, PHF21A, PHOSPHO1, PI4KA, PIANP, PID1, PILRA, PIP4K2C, PIPOX, PKD2, PLA1A, PLA2R1, PLAAT3, PLCB4, PLCL1, PLEKHA6, PLSCR4,
PLVAP, PLXDC1, PLXNA2, PMEPA1, PPARGC1B, PPIP5K1, PPL, PPP1R3B, PPP1R9B, PPP2R5A, PRC1, PRDM1, PRKCB, PRRT1, PRRX1, PRSS23, PRXL2A, PRXL2B, PSMA1, PSMA3, PSMA8, PTCH2, PTGS1, PTN, PTPN14,
PTPN6, PTPRN, QNG1, R3HDM1, RAB27A, RAB27B, RAB29, RAB32, RAB33A, RAB3GAP2, RAB6B, RAB7B, RAB8B, RAI14, RAMP2, RAP1GAP, RASSF2, RASSF3, RASSF8, RBBP5, RBM22, RCAN2, RCOR3, RDH10, REEP3,
REEP5, RERG, RFLNB, RFTN1, RGL1, RGS17, RGS2, RGS20, RIN2, RMND1, RNF125, RORA, RPRD1A, RRAGD, RRM2, RTL5, RTN4RL1, RTTN, RUNX1, RWDD2A, S100B, SASH1, SATB2, SAV1, SCN2A,
SCRN1, SDC3, SEC14L2, SEC14L3, SELENOP, SELP, SEMA5A, SERAC1, SERPINE2, SERTAD4, SESN1, SFRP1, SFRP2, SGCB, SGK3, SH3BP5, SH3PXD2A, SHANK1, SHANK2, SHC4, SIAE, SIX1, SKIL, SLC12A6, SLC15A4,
SLC22A17, SLC23A2, SLC30A1, SLC41A2, SLC43A2, SLC48A1, SLC4A4, SLC52A3, SLC5A7, SLC66A3, SLC6A6, SLC7A2, SLC7A7, SLCO2B1, SMCO3, SMOC1, SNX12, SNX9, SOAT1, SOCS2, SORD, SORT1, SP7, SPARCL1, SPATA13,
SPP1, SPRY4, SRGAP2, SRGAP3, SRGN, SRP9, SRXN1, SS18, SSH2, SSPN, ST3GAL1, STAB2, STAC2, STARD8, STK17B, STK25, STK31, STMN2, STRN, STX11, STX7, STYXL2, SULF1, SUMF1, SVEP1,
SYNC, SYNGR1, SYNJ2, SYNPO2, SYT13, TAFA1, TAGLN2, TANC1, TBC1D4, TBC1D9, TCP11L1, TEF, TENM4, TGFB3, TGM2, THBD, THRB, TIMP3, TJP1, TMEM119, TMEM140, TMEM156, TMEM176A, TMEM183A, TMEM200A,
TMEM237, TMEM45A, TMOD2, TMPO, TMSB4X, TNFAIP8, TNFRSF21, TNS1, TPCN1, TPM1, TPX2, TRABD2B, TRAF5, TRAM2, TRAPPC10, TRARG1, TRIM56, TRIO, TRPV1, TSC22D3, TSHZ3, TSPAN12, TSPAN8, UBE2D2, UBL3,
UBN1, UNC5C, UTRN, VCAM1, VDAC2, VPS26A, VSIR, WASHC2C, WDFY3, WDR26, WDR7, WDR72, WEE1, WIPF1, WNK1, WNT16, WNT9A, XDH, YWHAQ, ZCCHC24, ZCCHC3, ZDHHC2, ZEB1, ZNF142, ZNF467,
ZNF521
